Organism: Homo sapiens
Source: Enrichr library Disease Perturbations from GEO
Set type: genes differentially expressed in disease samples or models against controls
Resource: http://www.ncbi.nlm.nih.gov/geo/

Up-regulated or higher (216):
TXNDC5 CDK4 FSTL1 MYADM GLO1 RACGAP1 MMP11 RPS2 IFITM3 HNRNPA3 NUSAP1 RPL15 H2AZ1 NUCLEOLIN PKD1P1 NDUFA1 SET UBE2S NPM1 IGFBP2 CTSK HUWE1 PRC1 FOSB RPS23
GUSB ACTB DCN RPL23A PAMR1 CALB2 MT-CO2 HMGB2 SLC25A6 ZWINT GCSHP5 COX6C CCNB1 SEC11A RPL30 RPL12 OGN ZYX RPS27 MFAP2 GANAB NACA RPL27 EIF4A1 MT-CO3
RPL41 FN1 RASSF2 NBPF15 ADD3 HMGN1 YBX1 TUBA1C EEF1G RPL36A RPSA NONO RRM2 MT-ND2 CFL1 FAR2P2 DCAF6 RPL31 RPS18 PABPC3 ATF4 IGHG2 COL1A1 PRXL2A SNHG1
PFN1 IFITM2 PTTG1 HMGN2 TRMT5 PPP1CC MZT2B PDIA6 OLFML3 MIR1244-3 EEF1A1P9 F3 RPS20 GNLY NOP53 CDC20 PENK CDKN3 GJA1 DDX17 RPL36AL FAU BEX3 FOS RPL32
TPX2 PTPRO PGAM1 MARCKSL1 PBK TRIM28 TGFBI OLFML2B LUM FABP5 TUBA1B MEST MCM3 GZMA NAP1L1 NR2F2 RPS11 HSP90AA1 DUT RPS4X TMED6 MT-ATP6 RND3 TOP2A HEBP1
RPL27A KIF20A MT-CO1 TMEM98 HSPA2 MT-ND4 EGR1 TYMS HPGD AKR1C3 SFRP4 DIO2 EIF3E DEK CDCA7 RRM1 RPL37A PCOLCE RPL22 RPS12 COL5A2 IFITM1 SPON2 RAN TMEM14C
SLIRP ECM1 RPL29 KPNA2 EDNRA NREP GPNMB TUBB SLC25A5 HNRNPA1 SRSF2 CD99 BUB1B SNRPD2 NACA4P PABPC1 CKB FBN1 LDHA RPS26 RORB EEF1A1 PCLAF PCNA EIF3CL
TIMP1 PCBP1 TXN NME1-NME2 ADGRG2 BASP1 CKS2 PGR HMGB1 MTPN LGALS1 H3P6 UQCRH COL4A2 COL3A1 HBA1 LDHB IER2 RCN1 P2RY14 MZT2A SNHG32 THY1 ERH HSPA8
SNHG6 MCM6 PTMA HBB CDK1 RPS3A DYNLL1 ANP32B RPL3 HNRNPA1P10 SNRPB RPS25 RBBP7 UBE2C COL4A1 TPT1

Down-regulated or lower (384):
RPL18AP3, ECI2, OPHN1, SCNN1A, SUCLA2, MT2A, MYL6, SERPINA5, DDX60, ASRGL1, MTLN, SOX17, TAP2, LINC00621, POC1B, PLIN2, CTSB, NME7, SERP1, SLPI, CXCL13, BNIP3L, SAT1, ACSL5, SLC34A2,
PAPSS1, RPL13AP6, ATXN1L, MT1HL1, CUTA, SEC13, CAPS, ID1, DDIT4, GMNN, ACP6, NBPF10, PSAP, TMEM132C, GTF2IP1, PRKX, KRT18, LIMS3-LOC440895, XDH, SRP14, TPD52, TFPI2, TM9SF2, SLC30A2, AKAP19,
FREM2, CCN3, LOC100505584, DSP, CEBPD, FAM13A, ATP6V1G1, OFD1, CD164, PCAT19, MAP2K6, SCGB1D2, MT1F, ATP5F1E, CYP26A1, PDZD2, ADA2, AGR3, PMM1, ATP1A1, SELENOW, CIRBP, PPP4R2, MRFAP1, CALM2,
RPS14P3, CIMIP1, B4GALT4, COX7A2L, NOP10, HMGN3, MT1X, MT1E, TMEM123, TXNIP, ATP1B1, VAMP8, MIR21, HEY1, RPS5, STEAP4, DYNLT3, FKBP5, LOC100510649, ARF4, PRELID3B, DAD1, ZNF652, GSN, BTBD3,
PLPP3, IDO1, GLRX, PSAT1, KCNJ2, RPL6, BTAF1, CAPN6, PSMB3, TRAPPC8, EIF1, PIGR, UCK2, NDRG2, CRIP1, YWHAZ, APOL1, RPL13A, RPL21, RNASET2, CNN1, ADH5, MPZL2, PPP1CB, GNG11,
CST1, TSPAN13, SLAIN1, MYL12B, TMEM59, PERP, TCIM, MRPL3, NDUFC2, PKHD1L1, ATP6V0E1, CRIP2, UBE2E3, HLA-DMB, DSTN, ATP2B4, IFI27, IL1R1, DUOX1, TMEM50A, ACTA2, COA3, NAPSB, ISG20, PEA15,
ANXA2P2, ELOB, RNF183, TMEM101, PRKY, RPL34, PSMB9, CTNNA2, ATP6V1A, CYB5A, ALDH6A1, UBE2D2, RPL19, MAL2, ATP6V0D1, PPP2CB, EPCAM, LOC102659288, TTC8, TAP1, GABRP, HLA-A, SCGB2A2, CCN1, PRDX1,
HADHB, S100A4, MME, C4A, XBP1, TALDO1, LAMP1, SLC26A2, TMA7, LOC100510507, TPD52L1, PARK7, FAM21D, CFD, MKNK2, YWHAE, TUBA1A, C1orf122, CLDN3, USP53, PEBP4, SMS, PIM3, H2BC12, SDC2,
LOC729162, RPL9, LIMS3, H19, COX16, PTN, UBB, TP53I3, UCP2, TRIM22, LOC100505776, MUC1, TPPP3, SPMIP6, CSRP1, PPM1H, SERINC5, ATP2A2, SCP2, MOGAT1, MS4A8, OCIAD2, TXNDC16, EMC4, ACTG2,
NUS1, AK4, TOB1, MSX1, HLA-DRB1, SELENOP, PPA1, RHEX, MPHOSPH10, SCGB2A1, RPS8, SLC35E2B, MORF4L1, P4HA1, MMP26, PSME1, CD81, GOLGA8B, CSRP2, NQO1, TCEAL4, ANK3, POU5F1B, PHB1, GASK1B,
PTGDS, MT1M, ISCU, CAPNS1, GMPR, B2M, GOLPH3, PODXL, NUS1P3, SH3BGRL3, ADAMTS8, GSTP1, RPN1, FTH1P5, ATP5F1A, DUOXA1, MT1G, CRISP3, LGALS3, CETN2, MIF, DYNLT1, RABAC1, TAGLN, SGK1,
C19orf53, FTL, TSTD1, H3-3B, MALAT1, ECHS1, CCDC146, CHCHD2, ANAPC4, NPTN, ANXA2, RSPH1, SLC39A14, CKAP4, IDH1, LGMN, NR4A2, RPL13, MYL12A, IVNS1ABP, TRPM6, DEFB1, RGL1, MOAP1, WASHC2C,
AMD1, ENPP3, PARM1, CNDP2, ERRFI1, COLCA1, PRDX5, CBR3, CD9, JUP, HERPUD1, SNX9, FTH1, ZNF185, AQP3, UCA1, HMGCR, ERLEC1, PAM, SGPP2, ELP3, UBC, SPP1, MAGED1, FAM177A1,
ALCAM, FAM110C, TMEM205, HIF1A, ID2, SRSF5, TM4SF1, NDUFS5, HLA-DOB, CST4, NDUFA13, THAP4, ADIPOR2, LRRC1, RPS29, S100A11, HLA-C, SERPINB9, GPX1, SPINT2, S100A16, VPS25, LYPLA1, CREG1, PRDX4,
ANXA4, LOC100288985, RBM6, TMSB10, NEAT1, MT1H, RXFP1, CIB1, S100A6, HGD, HLA-B, LOC100505650, RPS6, RPS21, ANXA5, KRT19, SEC61G, SORD, BACE2, RPL39, CRISPLD2, MGST1, KRT8, EHF, TMC4,
CTSH, DLG5, NUP153, DUSP1, TMEM258, WDR13, IFNGR1, SRP9, RSRP1

Gene set: endometriosis DOID-289 human GSE6364 sample 946
Study: GSE6364
